Organism: Homo sapiens
Source: Harmonizome dataset LINCS L1000 CMAP Chemical Perturbation Consensus Signatures
Set type: small molecule perturbation
Association: gene-small molecule associations by differential expression of gene following small molecule perturbation
Measurement: gene expression by L1000 assay

Decreased expression (3):
- SNAP25 (synaptosome associated protein 25)
- CASP2 (caspase 2)
- SIRT3 (sirtuin 3)

Set: cyanazine
A chloro-1,3,5-triazine that is 2-chloro-1,3,5-triazine substituted by an ethyl amino and a (2-cyanopropan-2-yl)amino group at positions 6 and 4 respectively. (Chemical Entities of Biological Interest Ontology, CHEBI_38069)
